Organism: Homo sapiens
Source: Enrichr library LINCS L1000 Chem Pert
Set type: genes differentially expressed after treatment with a drug or compound
Resource: https://clue.io/

Up-regulated or higher (34):
- ADRB2 (adrenoceptor beta 2)
- ANXA1 (annexin A1)
- ARHGAP29 (Rho GTPase activating protein 29)
- BAG3 (BAG cochaperone 3)
- COL11A1 (collagen type XI alpha 1 chain)
- COL8A2 (collagen type VIII alpha 2 chain)
- CTH (cystathionine gamma-lyase)
- DDIT3 (DNA damage inducible transcript 3)
- DDIT4 (DNA damage inducible transcript 4)
- DNAJB1 (DnaJ heat shock protein family (Hsp40) member B1)
- FHL1 (four and a half LIM domains 1)
- FN1 (fibronectin 1)
- HERPUD1 (homocysteine inducible ER protein with ubiquitin like domain 1)
- HSP90AB1 (heat shock protein 90 alpha family class B member 1)
- HSP90B1 (heat shock protein 90 beta family member 1)
- HSPA1A (heat shock protein family A (Hsp70) member 1A)
- HSPA5 (heat shock protein family A (Hsp70) member 5)
- HSPA6 (heat shock protein family A (Hsp70) member 6)
- HSPA8 (heat shock protein family A (Hsp70) member 8)
- HSPB1 (heat shock protein family B (small) member 1)
- HSPD1 (heat shock protein family D (Hsp60) member 1)
- HSPH1 (heat shock protein family H (Hsp110) member 1)
- LYPD1 (LY6/PLAUR domain containing 1)
- MAMLD1 (mastermind like domain containing 1)
- MAOB (monoamine oxidase B)
- MT1F (metallothionein 1F)
- PLOD2 (procollagen-lysine,2-oxoglutarate 5-dioxygenase 2)
- PSAT1 (phosphoserine aminotransferase 1)
- RHOF (ras homolog family member F, filopodia associated)
- SEL1L3 (SEL1L family member 3)
- SEMA3C (semaphorin 3C)
- TOM1L1 (target of myb1 like 1 membrane trafficking protein)
- TPD52 (tumor protein D52)
- XIST (X inactive specific transcript)

Down-regulated or lower (28):
- ALOX5 (arachidonate 5-lipoxygenase)
- AQP3 (aquaporin 3 (Gill blood group))
- CEACAM5 (CEA cell adhesion molecule 5)
- CEACAM6 (CEA cell adhesion molecule 6)
- CTSS (cathepsin S)
- CYP4B1 (cytochrome P450 family 4 subfamily B member 1)
- DDX3Y (DEAD-box helicase 3 Y-linked)
- EGR3 (early growth response 3)
- EIF1AY (eukaryotic translation initiation factor 1A Y-linked)
- GATA3 (GATA binding protein 3)
- GSTP1 (glutathione S-transferase pi 1)
- HBB (hemoglobin subunit beta)
- HES1 (hes family bHLH transcription factor 1)
- IER3 (immediate early response 3)
- IL1R2 (interleukin 1 receptor type 2)
- LGALS3BP (galectin 3 binding protein)
- LTF (lactotransferrin)
- MIR22HG (MIR22 host gene)
- NQO1 (NAD(P)H quinone dehydrogenase 1)
- PLN (phospholamban)
- RPS4Y1 (ribosomal protein S4 Y-linked 1)
- S100A11 (S100 calcium binding protein A11)
- SERPINB5 (serpin family B member 5)
- TFAP2B (transcription factor AP-2 beta)
- TFF1 (trefoil factor 1)
- TFF3 (trefoil factor 3)
- TGFBR2 (transforming growth factor beta receptor 2)
- TOX3 (TOX high mobility group box family member 3)

Gene set: LJP005 SKBR3 3H-geldanamycin-0.12
